Organism: Homo sapiens
Source: Enrichr library LINCS L1000 Chem Pert
Set type: genes differentially expressed after treatment with a drug or compound
Resource: https://clue.io/

Up-regulated or higher (106):
- AAGAB (alpha and gamma adaptin binding protein)
- ABCE1 (ATP binding cassette subfamily E member 1)
- ACSBG1 (acyl-CoA synthetase bubblegum family member 1)
- ACTB (actin beta)
- ADAMTS7 (ADAM metallopeptidase with thrombospondin type 1 motif 7)
- AGR2 (anterior gradient 2, protein disulphide isomerase family member)
- AICDA (activation induced cytidine deaminase)
- ALOX5AP (arachidonate 5-lipoxygenase activating protein)
- AMDHD2 (amidohydrolase domain containing 2)
- ANKRA2 (ankyrin repeat family A member 2)
- APOE (apolipoprotein E)
- ARHGEF18 (Rho/Rac guanine nucleotide exchange factor 18)
- ARID1A (AT-rich interaction domain 1A)
- ARL4A (ARF like GTPase 4A)
- ASAP3 (ArfGAP with SH3 domain, ankyrin repeat and PH domain 3)
- ATG3 (autophagy related 3)
- ATP2B1 (ATPase plasma membrane Ca2+ transporting 1)
- BMP3 (bone morphogenetic protein 3)
- BTD (biotinidase)
- C2orf68 (chromosome 2 open reading frame 68)
- C2orf72 (chromosome 2 open reading frame 72)
- CA3 (carbonic anhydrase 3)
- CA4 (carbonic anhydrase 4)
- CACTIN (cactin, spliceosome C complex subunit)
- CAP1 (cyclase associated actin cytoskeleton regulatory protein 1)
- CASP6 (caspase 6)
- CCDC181 (coiled-coil domain containing 181)
- CCDC30 (coiled-coil domain containing 30)
- CCDC40 (coiled-coil domain 40 molecular ruler complex subunit)
- CCDC91 (coiled-coil domain containing 91)
- CCHCR1 (coiled-coil alpha-helical rod protein 1)
- CD1B (CD1b molecule)
- CEP83 (centrosomal protein 83)
- CIB2 (calcium and integrin binding family member 2)
- CILP (cartilage intermediate layer protein)
- CLCN4 (Cl-/H+ antiporter 4)
- CLCN7 (Cl-/H+ antiporter 7)
- CLDN18 (claudin 18)
- CLN3 (CLN3 lysosomal/endosomal transmembrane protein, battenin)
- CLSPN (claspin)
- COPS7B (COP9 signalosome subunit 7B)
- COPS8 (COP9 signalosome subunit 8)
- CPNE6 (copine 6)
- CPOX (coproporphyrinogen oxidase)
- CTSE (cathepsin E)
- CUL5 (cullin 5)
- CWC25 (CWC25 spliceosome associated protein)
- DCP1A (decapping mRNA 1A)
- DDB2 (damage specific DNA binding protein 2)
- DDX28 (DEAD-box helicase 28)
- DLEC1 (DLEC1 cilia and flagella associated protein)
- DTNA (dystrobrevin alpha)
- EFR3B (EFR3 homolog B)
- ELAVL2 (ELAV like RNA binding protein 2)
- ENC1 (ectodermal-neural cortex 1)
- ETV2 (ETS variant transcription factor 2)
- F7 (coagulation factor VII)
- FAM163A (family with sequence similarity 163 member A)
- FBXO24 (F-box protein 24)
- FZR1 (fizzy and cell division cycle 20 related 1)
- GABBR2 (gamma-aminobutyric acid type B receptor subunit 2)
- GDF10 (growth differentiation factor 10)
- GINS2 (GINS complex subunit 2)
- GMFB (glia maturation factor beta)
- HDAC6 (histone deacetylase 6)
- HTR3A (5-hydroxytryptamine receptor 3A)
- IL12A (interleukin 12A)
- IQGAP1 (IQ motif containing GTPase activating protein 1)
- ITIH4 (inter-alpha-trypsin inhibitor heavy chain 4)
- ITPR1 (inositol 1,4,5-trisphosphate receptor type 1)
- JPT2 (Jupiter microtubule associated homolog 2)
- KDM3A (lysine demethylase 3A)
- KDM6A (lysine demethylase 6A)
- KLK3 (kallikrein related peptidase 3)
- LOXL1 (lysyl oxidase like 1)
- LSM14A (LSM14A mRNA processing body assembly factor)
- MAT2A (methionine adenosyltransferase 2A)
- MFSD1 (major facilitator superfamily domain containing 1)
- MIF (macrophage migration inhibitory factor)
- MSX1 (msh homeobox 1)
- NAV2 (neuron navigator 2)
- NCOA3 (nuclear receptor coactivator 3)
- NOTCH1 (notch receptor 1)
- NOX1 (NADPH oxidase 1)
- NPM1 (nucleophosmin 1)
- NR1H2 (nuclear receptor subfamily 1 group H member 2)
- NRF1 (nuclear respiratory factor 1)
- NSUN5 (NOP2/Sun RNA methyltransferase 5)
- OGFRL1 (opioid growth factor receptor like 1)
- P2RY2 (purinergic receptor P2Y2)
- PPP1R14D (protein phosphatase 1 regulatory inhibitor subunit 14D)
- PRPF40A (pre-mRNA processing factor 40A)
- RAB3GAP2 (RAB3 GTPase activating non-catalytic protein subunit 2)
- RENBP (renin binding protein)
- RPP38 (ribonuclease P/MRP subunit p38)
- SRCAP (Snf2 related CREBBP activator protein)
- STXBP1 (syntaxin binding protein 1)
- SUGCT (succinyl-CoA:glutarate-CoA transferase)
- TAF4 (TATA-box binding protein associated factor 4)
- TAOK1 (TAO kinase 1)
- THAP12 (THAP domain containing 12)
- TRAPPC13 (trafficking protein particle complex subunit 13)
- TWF2 (twinfilin actin binding protein 2)
- UBQLN2 (ubiquilin 2)
- WDR26 (WD repeat domain 26)
- ZCCHC24 (zinc finger CCHC-type containing 24)

Down-regulated or lower (57):
- CASP3 (caspase 3)
- NRAS (NRAS proto-oncogene, GTPase)
- DCUN1D4 (defective in cullin neddylation 1 domain containing 4)
- BBX (BBX high mobility group box domain containing)
- AK2 (adenylate kinase 2)
- RGS10 (regulator of G protein signaling 10)
- REEP4 (receptor accessory protein 4)
- APOC4 (apolipoprotein C4)
- AMH (anti-Mullerian hormone)
- DPF2 (double PHD fingers 2)
- KIAA0753 (KIAA0753)
- RPA1 (replication protein A1)
- ATP2C1 (ATPase secretory pathway Ca2+ transporting 1)
- ZNF83 (zinc finger protein 83)
- FLAD1 (flavin adenine dinucleotide synthetase 1)
- GART (phosphoribosylglycinamide formyltransferase, phosphoribosylglycinamide synthetase, phosphoribosylaminoimidazole synthetase)
- PYGL (glycogen phosphorylase L)
- ABHD2 (abhydrolase domain containing 2, acylglycerol lipase)
- BRCA2 (BRCA2 DNA repair associated)
- SCAND1 (SCAN domain containing 1)
- NUSAP1 (nucleolar and spindle associated protein 1)
- PXN (paxillin)
- LIMK2 (LIM domain kinase 2)
- ZNF821 (zinc finger protein 821)
- PLXNA1 (plexin A1)
- IGHM (immunoglobulin heavy constant mu)
- XBP1 (X-box binding protein 1)
- FBXO11 (F-box protein 11)
- GDI2 (GDP dissociation inhibitor 2)
- NPEPL1 (aminopeptidase like 1)
- TSPAN4 (tetraspanin 4)
- LDLRAP1 (low density lipoprotein receptor adaptor protein 1)
- ASGR2 (asialoglycoprotein receptor 2)
- FNDC3A (fibronectin type III domain containing 3A)
- CLDN7 (claudin 7)
- ADCY2 (adenylate cyclase 2)
- RPL18 (ribosomal protein L18)
- B9D2 (B9 domain containing 2)
- EPS8L2 (EPS8 signaling adaptor L2)
- FAM135A (family with sequence similarity 135 member A)
- CUL9 (cullin 9)
- CLN5 (CLN5 lysosomal BMP synthase)
- DNAH9 (dynein axonemal heavy chain 9)
- FGFR2 (fibroblast growth factor receptor 2)
- CBS (cystathionine beta-synthase)
- AKTIP (AKT interacting protein)
- SMNDC1 (survival motor neuron domain containing 1)
- SOD2 (superoxide dismutase 2)
- ZNF10 (zinc finger protein 10)
- RREB1 (ras responsive element binding protein 1)
- ERGIC3 (ERGIC and golgi 3)
- IPO13 (importin 13)
- SPINK2 (serine peptidase inhibitor Kazal type 2)
- HLF (HLF transcription factor, PAR bZIP family member)
- HEATR1 (HEAT repeat containing 1)
- ALDOB (aldolase, fructose-bisphosphate B)
- ZXDB (zinc finger X-linked duplicated B)

Gene set: CPC009 A549 6H-BRD-K18724229-10.0
